Set: GSE213650 0 V 1 EVEROLIMUS HUMAN
Species: Homo sapiens
Database: Enrichr library RummaGEO DrugPerturbations 2025
Study: GSE213650
Set type: genes differentially expressed after treatment with a drug or compound
Resource: https://rummageo.com/

Up-regulated or higher (1169):
SLC5A3, TRIM25, COL7A1, SMARCC1, RBFA, MRPL37, RCOR3, NRP2, EIF4B, IMPA2, MEIS3, CTSK, RGL3, RPL31, RPL26, LRRC56, DUSP16, OSER1, RIPOR3, RPL13A, C3orf52, PNPLA7, PLAU, SLC39A11, TWF2,
TESK1, RSRP1, IL24, RHOBTB3, RALY, RTL10, HSF4, TRAP1, RPL36, EVA1B, SLC38A2, PSD3, SAFB2, PODNL1, CPT2, SELENOM, MEGF6, MAFK, NR1D1, MPG, SORCS2, EVPL, MAP2K5, UBALD2, NKIRAS2,
TIGD5, XRN2, LMCD1, TRIM8, MICOS10-NBL1, SFPQ, OSBPL5, CSNK2A2, EPHX2, CYB5R1, PACS1, NBPF10, COL4A2, DDX54, GAA, KLHDC8B, LLGL1, TEN1, SDK2, POU2F2, MPST, HDAC11, PACS2, LRIG3, IER5L,
EIF3H, DAPK1, LENG9, KRT71, SEMA3C, RPS16, TUG1, PTMA, EIF2S3, RPL30, ACVR1B, RPS3, GPC4, STEAP4, RPS11, LYN, THOC5, MAP1LC3B, FCGBP, PPM1F, RPL7A, CEMIP, SLC27A4, DEFB4B, MGLL,
SOX9, BMP1, GPR15LG, AKR1B1, PTGES, HADHA, ZFTRAF1, EIF2A, BLVRA, PER2, RPL27, PEA15, CDC42EP4, ANXA4, TOMM7, UQCRC2, MYC, H2AC25, ALDH7A1, PLEKHO1, RPL15, ADGRA3, ZYX, BTG3, ACADSB,
LRPAP1, CCN2, DYRK1B, LGALS12, BICD2, GOLGA8G, DNAJB2, GDI2, WDR33, MAP3K4, CKB, SLC25A6, DCPS, SIX5, THAP2, LOC102724428, ADAMTS7, ETFB, KDELR1, RDH16, IL13RA1, EIF3F, LMOD1, STAT3, ABHD5,
LRRC15, EIF3A, CLEC1B, MUCL1, DSC3, TBC1D17, RTCB, CEP104, ACAA2, PDZK1IP1, SLC2A12, TTC39C, HADH, GUCY1A1, SLC1A3, MATN2, RPS10, HEG1, AGPAT2, FMO4, RPS21, BMF, ERGIC3, EEF1B2, JAG1,
NPM1, BRMS1L, AQP3, CEP95, SMARCA4, GFER, KRT75, DHRS13, DNAJC2, LUM, ATP5MC2, DSG1, WEE2, RPL11, GAS6, NDE1, CALCOCO1, RBMX, S100A14, LTAP1, NOTCH1, PGGHG, MYH9, GATM, EXPH5,
MYOM3, ADAMTS15, ECH1, CD55, MYCL, PTPRU, SPECC1, S100P, CSDE1, JOSD1, PPP1R10, ASAP3, AMIGO2, ADAM12, PRKCSH, PPP2R2C, RPS27, SCN3B, FBXO6, CNN2, KLF11, ALKBH7, SNX15, FXYD3, RNF44,
UTP14A, RNF38, ACOXL, SMIM19, PTDSS1, LIMA1, SNRNP200, CALD1, RIN2, MLLT1, BOC, NAGK, CBR3, KRT17, TSR3, MBNL2, RPL14, COL25A1, ADARB1, RPS25, SLC12A9, SCO2, SLC39A8, LETMD1, SLC25A5,
ANKHD1-EIF4EBP3, ACVR1, PFKFB2, NXN, NCF2, PKP1, PRPF6, CDC42EP3, ATG14, SYNGR2, SUSD6, ZBTB39, DEFB1, ANKRD35, ARHGEF40, HINFP, RPS19, TINAGL1, HNRNPF, NT5C2, HOMER2, RPL36A, SLC38A1, TCEA2, SLC25A23,
KCNC4, LRRC28, BCL7A, SMURF1, TSPAN2, PITPNM3, NLGN2, TSC2, SPINT1, SLC52A2, DENND11, ZBTB47, INTS10, TNNC2, RPS15A, CXCL8, FOXC1, EDDM13, H2AJ, NDRG4, DDAH2, PARD3, CHI3L2, ZCWPW1, TSPAN33,
NSMCE2, LGALS9C, CASC3, MAOA, SOX4, ANP32B, UBXN6, DOCK6, PEPD, SLC9D1, CNTNAP2, OBSCN, FBL, FTL, LLGL2, ZNF219, STBD1, VPS26B, RPUSD1, PPP1R9B, FBXW4, TSEN54, CRYAB, RNASE7, LPP,
SMOX, PIK3IP1, NAP1L1, KAT7, PDLIM4, NTN1, SRD5A1, BRD3, CPT1A, SFXN3, NCOR2, STEAP3, ANKRD24, ZNF658, SEZ6L2, NOP53, NFYC, ALDH5A1, ITM2C, RPLP1, FLNB, SLC6A6, S100A7A, AMFR, NMRK1,
POLR1D, CRTAP, STAT5A, ST8SIA1, DOP1B, TSNARE1, FZD7, PCCA, TRMU, RPL12, PYCARD, AFAP1, HSP90AB1, RETREG2, PPP1R15A, SPRR2G, UQCRC1, CCL5, CHP2, CD44, EIF1, UBE4B, FBXO25, GLIS3, XDH,
LTBP4, DGCR6L, ARL6IP4, HES2, IFITM3, PMS1, GABRE, RPL37A, ZNF48, VIPR1, R3HDM2, ENKD1, SYTL1, MCM4, NATD1, GLYAT, PDGFA, TAGLN, CAMK2G, MCF2L, IRF2, SMOC1, MIMS2, CTSA, MXD4,
PRRX1, PRB2, RMND1, ALDH2, SCD5, PTPRE, DPH5, SHF, CENPB, UNC119, NFIX, NIN, CPAMD8, PTGFRN, ENTPD3, AP2A1, RPL27A, HSD11B2, RPL7, IFT140, RAB13, OVGP1, SEMA5A, RPS4Y1, PTOV1,
PCP4L1, ZBTB44, SMARCA2, TENM4, PXT1, HGSNAT, THEM6, SPSB3, AHCYL1, TSLIG3C, EXT2, COL22A1, MAP3K8, PSME1, BCAM, CASK, FCHSD2, KARS1, TRIL, HMGA1, KLHL21, TMEM44, ABCC1, BCL6, IGFBP7,
QARS1, KCTD15, UST, A2M, ID3, BCL2L11, TP53, DLGAP4, NONO, TPRA1, RPL10A, ACP3, SPOCK1, MPHOSPH8, EEF1A1, SLC22A15, DSPP, ACSF3, FN1, EEF1G, NSMCE4A, NCS1, PBXIP1, GDE1, SMIM10L2B,
RPL19, PML, PTDSS2, PRKN, MGAT4B, IGBP1, HBP1, CLCN7, AOPEP, FOXE1, SELENOH, PTPN18, FAHD2A, ADAMTS13, SND1, RHOV, ARHGEF19, PCSK6, RPL41, ITGB6, GPC3, PDCD2, B3GNT7, KLHL24, GSTZ1,
THBS1, TRIM28, RAB3B, GPR176, EIF3E, RNF19B, MMP3, LRG1, PDXK, DIRAS1, OXA1L, RDH10, RXRB, COL16A1, TPRN, EIF4A1, RACK1, SCARF2, PHLDB1, HSDL2, NEO1, TCF7L2, RPS9, SSR2, MTA1,
COL6A1, PTEN, RPL38, SPTBN2, FAM89B, MRPL13, LRPPRC, CCT4, AAAS, F2R, NRARP, NOB1, UBALD1, GRAMD1A, KRT14, GGT5, TAF1, CNNM3, GREM1, LAMC2, B4GALT2, DENND1A, ECPAS, TSC22D1, PDCD2L,
HSD17B4, MMP14, ESRRA, RNF152, IRF6, PLP2, EEF1D, RPS18, TRAK1, FRAT2, STARD10, SEC31A, TRAF7, TPST2, ATG13, ARRB1, IRS2, EIF4G2, TP73, CYP4F3, ANKRD10, CAMKK1, GRID1, RALGDS, EIF3G,
AATF, PITPNM1, ADGRG1, C1orf146, TMPRSS13, BGN, CFB, RPS13, ITPR3, GPR107, SLC9A9, IPO5, VIM, MAN2B1, CAMK1D, IGFBP4, TRIM47, STOM, GPRIN2, RPUSD4, ERI3, CEP76, SPRR2F, TPM1, PALMD,
FXR1, CROT, NPC1, AGAP3, RSL24D1, INPP5K, NFE2L2, COL6A2, LDAF1, CTSC, ZBED1, GDI1, ATP5F1C, ZNF250, IGF1R, HSPA1A, HEBP1, GABARAPL1, PRRX2, HSPG2, GPRC5C, IL17RE, NEDD9, BCL11A, THAP4,
CDK5, CALB1, RPS4X, THAP12, FNTA, RPS12, CPSF6, KAT2A, IFITM1, ADAMTS4, CYBC1, ETV6, SERPINB7, CAPNS2, PPCS, NPC2, SH3YL1, PRKACB, INHBA, SNX33, SF3A2, NUB1, HMG20B, RPL17-C18orf32, RGL2,
DMPK, RPL9, ETFA, ATXN2L, KLC3, AFG3L2, TMEM147, PKIG, CNNM2, FBN1, ZNF581, IMP4, TGFBI, SHC3, PPP3CA, GLB1, ITPRIPL2, KCND3, LEMD1, CIDEA, PTK2, ARSD, FGF13, CCT6A, PEX5,
ARRDC2, RELB, MRPL41, ZNF524, VEGFB, GK, SPHK1, VAV3, ALDH1A1, IL11, TRMT61A, SLC40A1, E2F2, PHF1, LTBP3, ADPRHL1, RPL22, SERTAD4, NRDC, MMP1, NSA2, PTPRK, TNFSF10, AKR1C2, RPL6,
HYDIN, IMPDH2, ZNF888, CYP27C1, HMGCS2, HLA-A, RPLP0, MFAP3L, NACA, MCOLN1, H1-10, TTLL1, IGF2R, SLC25A20, URM1, SNX19, RPS8, SQSTM1, SLCO3A1, CYB561A3, NUPR1, MYO1D, RASSF3, HBEGF, RPL21,
MAP3K14, HELZ2, YBX3, GAMT, PABPC1, AEBP1, FBXL8, IGSF9B, HSPD1, HDAC5, CYTH2, GXYLT2, CASP14, FBXO32, ARHGAP23, HSPA1B, LSR, SSRP1, KRT16, NT5C3A, PARP6, NSRP1, COQ8A, MROH1, RPL3,
SET, KRT5, DCAKD, ZNF853, SOD2, CLEC7A, ZNF496, RAB11FIP3, TBC1D8, FBXO42, PTGR3, OGFR, ZNF74, MCM7, RPL18, CLSTN1, CHST12, IGFL1, RPL35A, GLIS2, SPSB1, RNASE4, SIRT2, RPL29, PTP4A2,
EEF2, TSHZ2, MMP28, TNIP1, NR1D2, FST, AMPH, RPL28, TRPM4, ING5, LRRC32, CYP2W1, NBAS, BCAS3, ING4, GNPAT, EIF3L, UBXN1, CLIP2, MACROD1, WNT5B, CXCL16, PTPRN, MRPS18B, WIPI1,
FGFRL1, DUOXA2, RPS2, GPNMB, ATP12A, ARSI, PGBD5, RUSF1, ENDOD1, TMEM132A, PFDN5, ANAPC7, SHROOM4, RIN1, RPS14, PAWR, EFNA1, LIPK, B2M, RANGAP1, FAM50A, EVL, TRIM29, SPON2, NRP1,
GSTK1, RNF214, BBLN, CTSB, ABCC3, CTSF, DHX40, ZNF703, MKRN1, OTUD5, PYGB, SIPA1L1, PLXNC1, NFATC4, ENDOG, TBX3, HES4, SS18L1, BLCAP, CPSF1, CAPN14, PPP1R18, KAT14, CEP57, GPX4,
ISCU, FOXK1, RPS6, CTDSPL, TGM2, DSE, UNC93B1, CASP5, HAGH, BID, PPP1R13L, LMF1, RPL35, EPHB6, CHMP1B, ITGB3, JTB, KCNJ14, NEBL, HLA-B, FOXN3, EFEMP1, TRIM11, CYB5D2, FLNA,
COL27A1, RFLNB, SDF4, APMAP, PNRC1, TOMM20, WFIKKN1, GRAMD2B, LDB2, RPLP2, PHC2, DUSP3, WDR90, TINCR, S1PR5, NTM, ECHDC1, JAK1, RETSAT, SLC23A3, DPP7, EPAS1, EIF4A2, UBTF, HIP1R,
HS6ST1, COL10A1, FAU, WFS1, RPS17, ITGB8, SAT2, FAM117B, PLPP2, PRODH, HLA-E, GALNT18, PGLS, ST6GALNAC2, WNT2B, KIFC3, NOTCH3, EIF3D, WNT7B, SH3KBP1, COX4I1, PCBD1, IL6, NBPF14, RPS20,
RPL34, F2RL1, TFAP4, RPL32, APEX1, ACTG1, VPS9D1, SPRR2B, PTGS1, CTSV, URB1, MYL9, MMP2, FN3K, RPS7, NOA1, C15orf62, RPL8, SPEG, TARS3, SYNPO, BFSP1, UBA52, GLI4, VWA1,
UNC5B, INF2, KCNJ15, CRABP2, RCC1, EIF1B, PAFAH1B3, ACADS, BTN3A3, PDK2, MYOZ1, HOMER3, PLK2, RPAIN, PTTG1IP, HMGB3, PHYHIP, S100A7, CTSD, XAB2, MEX3B, ELP2, SF3A1, AMDHD2, BAG1,
TNNC1, HEBP2, MYLK, DERA, SMIM29, AFAP1L2, AKAP1, BHLHE41, ADRA2C, RIOK3, SUN1, RPL39, MEIS1, UBQLN4, ITPRID2, TMC8, SLC2A4RG, STK4, SVIL, PQBP1, BBC3, RPS26, CRAT, CCND1, CCDC80,
MANEAL, ITGB4, CHMP4B, SYT7, DTHD1, PMEPA1, GNAL, PXDC1, SMAD3, ADIPOR1, DCUN1D2, ESPN, ITGA2, RPSA, NOC2L, RPL5, INSR, RPL4, WDR48, RPS3A, CELSR2, FSTL3, MARCKSL1, SACK1C, SULF2,
RPL18A, ZNF282, IRF5, PTGDR2, ACOX1, RSL1D1, AMACR, PCBP2, LRRC27, SARAF, DUOX2, DNPEP, USP48, DHRS3, EXOSC5, FBLN1, KMT2A, HADHB, RPL37, MTURN, KIAA0513, ZNF469, ATP1A4, TUFM, TOP1MT,
MSRB1, PAIP2, NHSL3, ATP1B3, AKR1B10, NFKBIL1, SLC26A6, TACC2, PITPNA, GM2A, GADD45A, CHD4, DDB1, LIMK2, TM4SF1, BAZ1A, MX1, TREX1, GIT1, YPEL2, CD82, COA8, RBMX2, MAP4, TFAP2A,
PABPC4, DLX5, DNAJB6, EPPK1, SOWAHB, FRAT1, CDC25B, PTPRF, AP2A2, PNPLA2, RUNX2, KLK1, NSMAF, XPC, C5orf46, SLC39A2, SEC14L2, IFNGR1, UBA7, TKT, APPL2, RND3, CORO1B, EXT1, GBP2,
CAMK2N1, C11orf96, RPS27A, SERPINA3, CHORDC1, TTLL7, FGFR2, NHERF2, SAMD1, RPS24, TWNK, ANGPT1, SFTPD, RPL23A, TRIM44, NBPF19, PALLD, CCNI, BOK, BTG1, VDAC2, CIZ1, UBAP2, COL12A1, WDTC1,
GCAT, ETF1, AMZ2, MRPS2, USF2, MLLT6, MISP, MTFR1L, COL6A3, LOC102724023, CHI3L1, MYH14, HPS4, GLUL, MAF, AKR7A2, METAP2, TMEM132B, SKI, OSMR, LDLRAP1, ZDHHC3, ALKBH2, NSMF, RPS19BP1,
RPL23, ACSBG1, LMNB2, THG1L, DEFB4A, SLC35D2, HR, MAZ, GPR84, ABTB1, MASP1, ARL15, RASSF10, CIMAP1B, HEXD, AVPI1, USP3, FAM25G, DDR1

Down-regulated or lower (1334):
A4GALT AADAC AARS1 AARS2 ABHD13 ABLIM1 ABTB3 ACAD11 ACAD9 ACAP2 ACLY ACOT11 ACP5 ACSL1 ACSL3 ACTN4 ACTR10 ACTR2 ACTR3 ADA2 ADAM17 ADAM8 ADAM9 ADAMTSL4 ADAP2
ADCY7 ADD1 ADGRL2 ADIPOR2 ADM2 ADRA2A AFDN AFF4 AGPS AHDC1 AK1 AK3 AK4 AKAP6 AKT2 ALDH1L2 ALDH3A1 ALDOC ALOX12 ALOX15B ALPK2 AMMECR1 AMOTL1 AMPD3 ANGPTL4
ANKIB1 ANKRD31 ANKRD50 ANLN ANP32E ANXA1 ANXA2 ANXA3 ANXA7 AP1B1 AP1G1 AP1S3 AP3M1 AP4E1 AP5B1 API5 APPBP2 ARCN1 AREG ARF3 ARF6 ARFIP1 ARHGAP27 ARHGAP35 ARHGDIB
ARHGEF2 ARK2N ARL4C ARL4D ARL5A ARLN ARMCX1 ARMCX2 ARMCX4 ARPC1A ARPC2 ARRDC1 ARRDC3 ARRDC4 ARTN AS3MT ASNS ASPRV1 ATF4 ATG4A ATG9B ATP10D ATP1B1 ATP2B1 ATP5IF1
ATP6AP2 ATP6V0C ATP6V0E1 ATP6V1A B3GALNT1 B3GNT2 B3GNT3 B3GNT5 B3GNT6 B4GALT1 BAK1 BASP1 BBS7 BCAP29 BCAT1 BCL11B BCL2L1 BICDL2 BLTP2 BLZF1 BNC1 BNIP3 BNIP3L BPNT2 BRCA1
BRI3BP BROX BZW1 C11orf24 C12orf75 C19orf47 C1GALT1 C1orf116 C3 C6orf62 C7orf57 CA12 CA5B CAAP1 CADPS2 CALM1 CALM2 CALM3 CALR CANT1 CAP1 CAPN15 CAPN2 CAPN5 CAPZA1
CAPZA2 CARS1 CAV1 CAV2 CBARP CBX4 CBX5 CBX6 CCDC68 CCDC71L CCDC88A CCDC88B CCND2 CCNG2 CCNYL1 CD177 CD248 CD68 CDA CDC20 CDC27 CDC6 CDCA7 CDCP1 CDH17
CDKL5 CDKN2AIP CEACAM1 CELF2 CEP112 CEP55 CERCAM CES3 CETN2 CFH CGN CHD8 CHMP2B CHMP4B CHMP6 CHODL CHRNB1 CIAO2B CIC CIMAP2 CITED2 CKAP4 CKMT1A CKMT1B CLCA2
CLCA4 CLDN12 CLEC16A CLINT1 CLOCK CMTR2 CNDP2 CNKSR3 CNN3 CNNM4 CNTN5 COL17A1 COL4A6 COMT COPB1 COPB2 COPE COPZ1 COQ3 COXFA4L2 CPEB4 CPPED1 CPVL CREB1 CRELD2
CRKL CRNN CRY1 CRYBG1 CRYBG2 CRYZ CSNK1A1 CTBP2 CTNNBIP1 CTTN CUL5 CXCL12 CXCL17 CXCL5 CXCR1 CXCR2 CYB561 CYB5B CYP2C18 CYP51A1 CYREN CYSRT1 CYTH1 DARS1 DARS2
DAZAP1 DAZL DBNDD1 DBNL DCBLD2 DCTN6 DCUN1D3 DDIT4 DDX3X DDX41 DEGS2 DHCR24 DHDDS DHRS1 DIO2 DIP2A DIS3 DNAJB1 DNAJB4 DNAJB5 DNAJC22 DNAJC3 DNM1L DNMT1 DOCK4
DOT1L DSG2 DSG3 DTWD2 DUSP14 DUSP4 DUSP5 DUSP6 DYNC1LI2 DYNLL1 DYNLT3 E2F4 ECM1 EDEM1 EED EFCAB14 EFNB1 EFNB2 EFR3A EFR3B EGLN1 EGLN3 EHF EIF2B2 EIF2S2
EIF4E3 EIF4G1 EIF4G3 ELF3 ELF5 ELL2 ELOVL6 ELOVL7 EMC1 EMP1 ENDOU ENO1 ENSA ENTPD5 ENTPD6 EPB41L2 EPB41L3 EPCAM EPGN EPHA1 EPHA2 EPM2AIP1 EPN2 EPRS1 EPS8L2
ERAP2 ERC1 EREG ERG28 ERGIC1 ERH ERMP1 ERO1A ERP44 ERV3-1 ESPL1 ESYT1 ESYT2 ETNK2 ETV5 EXOC5 EZR F3 FADS2 FAM162A FAM168B FAM43A FAM81B FAM8A1 FAM91A1
FANCL FAR1 FASN FASTKD1 FASTKD2 FBLIM1 FBRS FBXL18 FBXL19 FBXL5 FBXO28 FBXO30 FBXO45 FDFT1 FDPS FECH FEM1C FER FER1L6 FERMT1 FERRY3 FGF11 FGFBP1 FGFR3 FHAD1
FKBP1A FKBP3 FKBP5 FKBP8 FLG FLOT2 FLVCR2 FOS FOSL1 FOSL2 FOXN2 FOXO3 FRG2C FRMD6 FSCN1 FTH1 FUT2 FUT3 FUT6 FYRD1 FZD1 G0S2 GALNTL6 GAPDH GARS1
GBA1 GBP6 GCNT1 GCNT3 GDAP1 GDPD3 GFPT1 GGA3 GGCX GJA1 GJB2 GJB4 GJB6 GLDC GLIPR1 GLMP GLO1 GMDS GMFB GNAI3 GNB1 GNB4 GNG12 GNG2 GNG4
GNPDA1 GNPNAT1 GNPTAB GOLGA7B GOLGA8B GORASP2 GPATCH2L GPD1L GPR180 GPR75-ASB3 GPR78 GPRASP2 GPSM2 GPX3 GPX8 GRHL1 GRHL3 GRIN3B GRPEL2 GTF2H3 GTF3C1 GTPBP2 GYPE GYS1 H1-0
H3-3B HACD4 HAL HAPSTR1 HBS1L HCAR2 HDHD2 HEPHL1 HERPUD1 HEXIM1 HFE HIF1A HIPK1 HIPK2 HIPK3 HLTF HMGCR HMGCS1 HNMT HNRNPA2B1 HNRNPA3 HNRNPDL HNRNPH1 HNRNPH2 HNRNPH3
HOOK2 HPRT1 HRNR HS3ST1 HSBP1 HSD17B12 HSD17B4 HSP90B1 HSPA13 HSPA5 HSPA9 HSPBP1 HTR4 HYCC1 HYCC2 IARS1 IBTK ID1 IDH1 IDI1 IFT80 IGF2BP3 IGFBP2 IKZF2 IL1A
IL1B IL1RN IL33 IL36RN IL6ST INCENP INO80C INPP5B INSIG1 INSIG2 IPMK IPO8 IPO9 IPPK IRAG1 IRAK1 IRS1 ITGA3 ITGA4 ITGA5 ITGA6 ITGB1 ITPKB ITPRIP IVL
IVNS1ABP JDP2 JPT1 JPT2 JUN KANK1 KANTR KCNH8 KCNQ3 KCTD10 KCTD11 KCTD20 KCTD3 KCTD5 KCTD9 KDELR2 KDM5C KIAA0232 KIAA1671 KIAA1958 KIF11 KIF1B KIF23 KIF5B KIFBP
KLF10 KLF3 KLF4 KLF5 KLF6 KLK10 KLK11 KLK12 KLK13 KLK9 KRT10 KRT15 KRT19 KRT2 KRT4 KRT6C KRT7 KRT78 L1CAM LAD1 LAMTOR3 LARP4B LARS2 LCE1B LCE2A
LCOR LDHA LDHB LDHD LDLR LEO1 LGALS1 LGALS3BP LIG4 LIPG LIPH LMAN1 LMBR1 LMBRD1 LMNA LMNB2 LMO7 LMTK3 LNPK LOC102724560 LOC112694756 LONP1 LPCAT4 LPIN1 LPIN3
LRCH4 LRRC20 LRRC4 LRRC59 LRRC8B LRRC8C LUC7L2 LYPD2 LYPD3 LYSMD3 MAB21L3 MAFB MAGED1 MAGEF1 MAGI1 MAGT1 MAL2 MALL MAP1B MAP2K1 MAP2K4 MAP3K9 MAP4K4 MAP4K5 MAP7D1
MAPK1 MAPK13 MAPK1IP1L MAPK6 MAPRE1 MARK2 MARK3 MARS1 MARVELD1 MAST3 MAT2B MATCAP2 MBOAT7 MCAM MCFD2 MCM10 MCTP1 MCU MCUB MED13 MED21 MED8 MEGF9 MELTF MERTK
METTL4 MFAP3 MFSD1 MICU2 MID1IP1 MIDN MIGA1 MINDY1 MINDY3 MINK1 MKI67 MKNK2 MLEC MLLT11 MMP10 MOB1A MOB3A MOB4 MON2 MORF4L1 MORF4L2 MOSPD2 MPC2 MPP7 MRFAP1
MRGPRX3 MROH6 MRPL16 MRPS7 MSMO1 MSN MSRB3 MST1R MSTO1 MTCH2 MTDH MTHFD2 MTMR1 MTMR12 MTMR2 MTMR6 MTMR9 MTPN MTRF1L MTSS1 MUC1 MUC20 MUC21 MUC3B MUSK
MVD MVK MXD1 MXI1 MYCBP MYL6 MYO1B MYO5C MYORG MYT1 N4BP3 NAA15 NAA20 NACC1 NAGS NAMPT NANOS1 NAPG NARS1 NAV3 NBEAL2 NCAPH NCCRP1 NCEH1 NCKAP1
NCKAP5 NCOA2 NDRG1 NDST1 NDUFB3 NECAP1 NEDD4L NEFL NEURL1B NFATC2IP NHERF1 NHSL1 NIBAN2 NIPA1 NIPAL1 NIPAL3 NLRX1 NMD3 NME4 NOCT NPEPPS NPNT NPR2 NPTN NQO1
NRAS NRCAM NRIP1 NRSN2 NRTN NSD2 NSDHL NUAK2 NUCKS1 NUMB NUP50 NUP58 NXPH4 OAZ2 OCIAD1 ODF2L OGA OGDH OGFOD1 OPA3 OR2T12 ORMDL2 OSBP2 OSBPL9 OTUB1
OVOL1 OXSR1 P3H2 P4HA1 PADI1 PAFAH1B1 PAFAH1B2 PAFAH2 PALD1 PAPOLA PAQR5 PAQR8 PCBP1 PCDH7 PCDHB16 PCDHGC5 PCK2 PCSK7 PCSK9 PDCD10 PDCD6 PDE12 PDGFC PDIA3 PDIA4
PDIA6 PDLIM2 PDLIM5 PDPK1 PDZD8 PDZRN3 PELI1 PFKFB3 PFKFB4 PFKL PFKP PFN1 PFN2 PGAM4 PGF PGK1 PHACTR2 PHACTR3 PHEX PHGDH PHKB PHLDA1 PI4KB PIAS1 PIAS2
PICALM PIGB PIGN PIGU PIK3R1 PIP5K1A PITPNC1 PITX2 PJA1 PJA2 PKD2L2 PKM PKP2 PLA2G4A PLA2G4B PLA2G4D PLA2G4E PLAC1 PLAGL1 PLCD4 PLEKHA6 PLEKHG1 PLEKHH2 PLEKHM1 PLIN3
PLS1 PLTP PLXNB3 POGLUT3 POPDC1 POTEF PPARD PPFIA4 PPIA PPIC PPIF PPIL1 PPME1 PPP1R15B PPP1R21 PPP1R3B PPP1R3C PPP4R1 PRDM1 PRDX4 PRELID2 PRMT2IP PRNP PRRC1 PRRC2A
PRSS27 PSAT1 PSCA PSD4 PSEN1 PSMB6 PSMC3 PSMD10 PSMD11 PSMD12 PSMD14 PSMD2 PTCD3 PTER PTGFR PTHLH PTK6 PTPDC1 PTPN1 PTPN11 PTPN12 PTS PVR PXDN PYCR1
QPRT QSER1 RAB10 RAB11A RAB11FIP1 RAB14 RAB1A RAB1B RAB22A RAB28 RAB2A RAB31 RAB3GAP1 RAB5B RAB5C RAB6A RAB7A RAB8A RABGEF1 RABGGTA RABL3 RAC2 RAD23B RAET1E RALA
RALB RALGAPB RAMAC RANBP9 RAP1B RAP2B RARG RASGEF1A RASL12 RB1 RBFOX2 RBM25 RBM42 RBM8A RBMS1 RBX1 RC3H2 RCAN1 RCN1 RCOR1 RDH11 RDH13 RECQL RECQL5 RELCH
REST REXO2 RGN RHOF RLF RLIM RNASE1 RNASE12 RNF10 RNF11 RNF111 RNF141 RNF145 RNF187 RNF222 RNF225 RNF24 RNFT1 RNGTT ROBO2 RPE RPH3A RPRD1A RPS6KA3 RPS6KA4
RPS6KB2 RRAD RREB1 RRM2 RSPH10B2 RTN1 RTN4 RUVBL2 RWDD4 RXRA S100A10 S100A4 S100A6 S100A9 S1PR1 SACK1A SAMD8 SAR1A SASH1 SCAMP2 SCAMP4 SCARB1 SCART1 SCD SCEL
SCFD1 SCGB1D1 SCOC SCRN1 SDC1 SDC4 SDCBP SDHA SDHC SDR42E1 SEC13 SEC16A SEC23A SEC23B SEC24C SEC24D SECISBP2L SEL1L SEMA4A SEMA4B SEMA4D SEPTIN2 SERPINB1 SERPINB13 SERPINB2
SERPINB5 SERPINE2 SERTAD2 SESN2 SF3B1 SF3B6 SFTA2 SFXN1 SGCB SH2D5 SH3BGRL2 SH3D19 SH3GL1 SH3TC2 SHMT2 SHOC2 SHROOM3 SIAH2 SKA2 SLAMF7 SLC15A2 SLC16A1 SLC16A13 SLC16A14 SLC16A3
SLC16A6 SLC16A7 SLC16A9 SLC1A1 SLC20A1 SLC20A2 SLC22A23 SLC23A1 SLC25A13 SLC25A21 SLC25A22 SLC25A30 SLC2A1 SLC2A5 SLC2A9 SLC30A9 SLC35A2 SLC35B4 SLC3A2 SLC45A3 SLC6A8 SLC71A2 SLC7A1 SLC7A11 SLC7A5
SLC7A8 SLC9A8 SLITRK6 SLK SLPI SLURP2 SMAP2 SMPD3 SMTN SMUG1 SNRK SNRPA1 SNX12 SNX2 SOAT1 SOAT2 SORBS2 SORD SORL1 SOX2 SOX21 SOX6 SPAG1 SPAG16 SPHK2
SPNS2 SPPL2A SPPL3 SPRR4 SPRY4 SPTBN5 SPTLC2 SPTSSA SQLE SREBF1 SREBF2 SRGAP1 SRPX2 SRSF1 SRSF10 SRSF2 SRSF3 SRSF5 SRSF7 SRSF9 SRXN1 SSH2 SSR1 ST6GALNAC1 STAM
STAM2 STARD4 STING1 STK39 STK4 STRN4 STX16 SULT2B1 SUMF1 SUSD4 SYNCRIP SYPL1 SYT12 SYT8 SZRD1 TAB3 TACC1 TACC3 TADA2B TAF13 TAF5L TANC1 TANC2 TANGO6 TAOK1
TARDBP TARS1 TASOR TBC1D10A TBC1D20 TBC1D8B TBC1D9 TBL1XR1 TCAF2 TCIRG1 TCN1 TDG TEAD1 TECR TENM2 TFDP1 TFG TGFA TGFB3 TGFBR2 TGM1 TGOLN2 THBS2 THOP1 TIMELESS
TIMM17A TIMM8B TIMP4 TINAGL1 TIRAP TLE3 TM4SF19 TM7SF3 TM9SF2 TMBIM6 TMCC1 TMCC3 TMED10 TMED2 TMED7 TMED9 TMEM114 TMEM154 TMEM184A TMEM41B TMEM52B TMEM79 TMEM9B TMOD3 TMPRSS11A
TMPRSS11B TMPRSS11E TMPRSS11F TMSB10 TMX1 TNFAIP2 TNFRSF10D TNFRSF6B TNIK TNNI1 TNS4 TOP1 TOR1AIP2 TOR4A TPBG TPI1 TPM3 TPM4 TPX2 TRA2B TRIB3 TRIM16 TRIM32 TRIP12 TRPC6
TSC22D2 TSG101 TSPAN1 TSPAN13 TSPAN14 TSPYL1 TTC9 TTPAL TUBA1A TUBA1B TUBA1C TUBB TUBB2A TUBB4B TUBB6 TUBG1 TUSC3 TVP23B TWF1 TXNDC9 U2AF2 UBE2E2 UBE2G2 UBE2K UBE2N
UBQLN1 UBR1 UCHL1 UCHL3 UCN2 UGP2 UHRF1 UNK UPK3B UPP1 USF3 USP14 USP32 USP33 USP6NL VAMP3 VANGL1 VAPB VCF1 VCP VCPIP1 VEGFA VEZT VGLL1 VLDLR
VOPP1 VPS35L VPS37B VPS37C VPS4B VPS72 VSIR VSTM2L VWF WARS1 WBP1L WDFY1 WDFY2 WDR20 WDR26 WDR44 WFDC12 WNT5A WSB1 WWTR1 XBP1 XPO1 XPOT XRCC6 YAP1
YARS1 YBX1 YEATS2 YIF1B YTHDC2 YWHAB YWHAG YWHAQ YWHAZ ZBED4 ZBED6 ZBTB17 ZBTB7A ZBTB7B ZBTB7C ZCCHC10 ZDHHC18 ZDHHC20 ZDHHC21 ZHX3 ZMPSTE24 ZMYND8 ZNF185 ZNF207 ZNF274
ZNF292 ZNF367 ZNF395 ZNF516 ZNF518B ZNF562 ZNF662 ZSCAN30 ZSWIM8
